# CPC006 THP1 6H-BRD-K12184916-0.63

Organism: Homo sapiens
Source: Enrichr library LINCS L1000 Chem Pert
Set type: genes differentially expressed after treatment with a drug or compound
Resource: https://clue.io/

Up-regulated or higher (95):
AAK1, ACAD8, AGO2, ALDH4A1, ANGEL2, AP3S2, ARFGAP1, ARHGAP33, ARNT2, ATF2, ATP6V0A1, BET1, BTN3A2, CA14, CA4, CAPN1, CAPN10, CCDC6, CD3E, CD8B, CDH3, CLEC4A, CLEC7A, CLIP1, CNPY4,
COLEC12, COLGALT2, COLQ, COMMD8, COPS8, CREB3L1, CYP2E1, CYP4A11, DGAT1, DHRS12, DKFZP434A062, DKK3, DNTTIP2, DPT, DTNB, EI24, EIF4B, ESM1, EYA2, FBXO9, FGFR4, FUBP1, GAR1, GOLGA2, GRIN1,
GUF1, H2BC8, HBB, HDAC6, HDC, HK1, HNRNPD, HUNK, HUS1, ICAM2, IL13RA1, IPO7, ITPR1, JAG2, KAT8, KCNK10, KIAA0753, LDLRAP1, MLEC, MPZL1, MYO10, NOSIP, NPHS1, NPHS2, ODAD2,
PCGF2, PLEKHH3, PLPBP, PPM1H, PRR14, PVR, RELB, RNF19A, SMC1A, SORBS3, SPAG4, STX1A, SYK, TANK, TESK1, TLCD3A, TP53, TRIM13, UGCG, XK

Down-regulated or lower (74):
ABCA1, AKR1B1, ALOX15, ALOX5, ARHGAP28, ARMC9, ASAP3, ASPH, ATRX, ATXN7L1, BATF, BDH2, BTC, C1orf56, CA12, CAPRIN1, CASQ2, CD6, CEACAM21, CELA2B, CEP135, CEP85, CGRRF1, CHAT, COX15,
CPNE6, CREBBP, CSNK1A1, CST5, DDX18, DPF2, EED, EFNB1, EIF2B2, EIF4EBP1, ESS2, ETV6, EXOSC5, FASTKD1, FBXO21, FKBP8, FLJ11292, FOXO1, FPGS, FPGT, GABRP, HK3, HLA-B, HPRT1, HPX,
IFNA2, KRT31, LARP1, LDB3, LDLRAD4, MNAT1, MPP3, NAXD, NIBAN1, NIPSNAP2, NOP14-AS1, NOTCH1, NRSN2, NRTN, PDLIM1, RPS6KA1, SNX11, SPX, TRPV6, UBE2C, VCAN, YJU2, ZNF586, ZNF821
